# Dinaciclib_NCI-H460

Organism: Homo sapiens
Source: Harmonizome dataset Tahoe Therapeutics Tahoe 100M Perturbation Atlas
Set type: drug perturbation
Association: gene-drug perturbation associations by differential expression of gene following drug perturbation
Measurement: gene expression by RNA-seq

Dinaciclib perturbation in NCI-H460 cell line (Tahoe Therapeutics)

Increased expression (100):
- HSP90AA1 (heat shock protein 90 alpha family class A member 1)
- FN1 (fibronectin 1)
- HSP90AB1 (heat shock protein 90 alpha family class B member 1)
- HNRNPA2B1 (heterogeneous nuclear ribonucleoprotein A2/B1)
- COL5A2 (collagen type V alpha 2 chain)
- HSPD1 (heat shock protein family D (Hsp60) member 1)
- PTMA (prothymosin alpha)
- FTH1 (ferritin heavy chain 1)
- IER2 (immediate early response 2)
- IER3 (immediate early response 3)
- CXCL8 (C-X-C motif chemokine ligand 8)
- YBX1 (Y-box binding protein 1)
- CDH11 (cadherin 11)
- NUCKS1 (nuclear casein kinase and cyclin dependent kinase substrate 1)
- RPL19 (ribosomal protein L19)
- TEX14 (testis expressed 14, intercellular bridge forming factor)
- SLC39A8 (solute carrier family 39 member 8)
- FTL (ferritin light chain)
- HNRNPU (heterogeneous nuclear ribonucleoprotein U)
- RPS6 (ribosomal protein S6)
- JUN (Jun proto-oncogene, AP-1 transcription factor subunit)
- NPM1 (nucleophosmin 1)
- RPS12 (ribosomal protein S12)
- TMSB10 (thymosin beta 10)
- EGR1 (early growth response 1)
- RPS4X (ribosomal protein S4 X-linked)
- BHLHE40 (basic helix-loop-helix family member e40)
- CXCL1 (C-X-C motif chemokine ligand 1)
- ATP5F1B (ATP synthase F1 subunit beta)
- RPLP2 (ribosomal protein lateral stalk subunit P2)
- RPL11 (ribosomal protein L11)
- TXNRD1 (thioredoxin reductase 1)
- HNRNPA1 (heterogeneous nuclear ribonucleoprotein A1)
- RPL37A (ribosomal protein L37a)
- SET (SET nuclear proto-oncogene)
- HEATR1 (HEAT repeat containing 1)
- ZC3H3 (zinc finger CCCH-type containing 3)
- MYC (MYC proto-oncogene, bHLH transcription factor)
- ASPH (aspartate beta-hydroxylase)
- PDE3A (phosphodiesterase 3A)
- POTEF (POTE ankyrin domain family member F)
- KLF6 (KLF transcription factor 6)
- RPS4Y1 (ribosomal protein S4 Y-linked 1)
- LAMB1 (laminin subunit beta 1)
- TPM3 (tropomyosin 3)
- RPLP1 (ribosomal protein lateral stalk subunit P1)
- B2M (beta-2-microglobulin)
- GADD45A (growth arrest and DNA damage inducible alpha)
- SLC7A11 (solute carrier family 7 member 11)
- TMSB4X (thymosin beta 4 X-linked)
- DNAJC5 (DnaJ heat shock protein family (Hsp40) member C5)
- TMX4 (thioredoxin related transmembrane protein 4)
- IFIT2 (interferon induced protein with tetratricopeptide repeats 2)
- IFIH1 (interferon induced with helicase C domain 1)
- PRDX1 (peroxiredoxin 1)
- PABPC1 (poly(A) binding protein cytoplasmic 1)
- RPL35 (ribosomal protein L35)
- ANTXR1 (ANTXR cell adhesion molecule 1)
- EEF2 (eukaryotic translation elongation factor 2)
- KIAA0825 (KIAA0825)
- HNRNPA3 (heterogeneous nuclear ribonucleoprotein A3)
- GDA (guanine deaminase)
- PA2G4 (proliferation-associated 2G4)
- P3H2 (prolyl 3-hydroxylase 2)
- TBXT (T-box transcription factor T)
- RPS2 (ribosomal protein S2)
- RPS19 (ribosomal protein S19)
- CTSL (cathepsin L)
- LDHB (lactate dehydrogenase B)
- SERPINB2 (serpin family B member 2)
- WARS1 (tryptophanyl-tRNA synthetase 1)
- PRPF40A (pre-mRNA processing factor 40A)
- PNN (pinin, desmosome associated protein)
- ENO1 (enolase 1)
- HDGF (heparin binding growth factor)
- RASAL2 (RAS protein activator like 2)
- RPS27A (ribosomal protein S27a)
- KRT18 (keratin 18)
- CDK6 (cyclin dependent kinase 6)
- YWHAZ (tyrosine 3-monooxygenase/tryptophan 5-monooxygenase activation protein zeta)
- CLU (clusterin)
- RPS17 (ribosomal protein S17)
- EIF5AL1 (eukaryotic translation initiation factor 5A like 1)
- COL8A1 (collagen type VIII alpha 1 chain)
- RANBP1 (RAN binding protein 1)
- CALM2 (calmodulin 2)
- PMAIP1 (phorbol-12-myristate-13-acetate-induced protein 1)
- SCN3A (sodium voltage-gated channel alpha subunit 3)
- SFTPA2 (surfactant protein A2)
- TFPI2 (tissue factor pathway inhibitor 2)
- RPS3 (ribosomal protein S3)
- RPS21 (ribosomal protein S21)
- ETV3 (ETS variant transcription factor 3)
- UBC (ubiquitin C)
- NFKB1 (nuclear factor kappa B subunit 1)
- SMC1A (structural maintenance of chromosomes 1A)
- PFN1 (profilin 1)
- S100A6 (S100 calcium binding protein A6)
- NOLC1 (nucleolar and coiled-body phosphoprotein 1)
- SLC38A1 (solute carrier family 38 member 1)

Decreased expression (100):
EFNA5, HSP90B1, GBE1, GAPDH, AGAP1, HSPA5, PSD3, CD55, VCL, LIMCH1, ADAMTS6, HERC4, ABL2, AUTS2, KYNU, NDRG1, PCBP3, PDE10A, NPAS2, INTS6, DST, FNDC3B, ATP2B1, GPRC5A, MAML3,
ZSWIM6, ELL2, CDH13, PYGL, RABGEF1, NBEAL1, SMOC1, DENND1A, BIRC6, BASP1, NT5C2, PRELID2, RAD51B, IMMP2L, SMAD2, USP34, AKAP13, FNIP1, DOCK4, MT2A, FLNB, MORF4L2, SRGAP1, LDHA, IGFBP3,
PITPNC1, HDAC4, RASSF8, MBD5, FMNL2, TBC1D8, GLRX, ATP1B3, ASH1L, GPC6, SLC2A3, CTBP2, EXT1, GFPT1, PDE4D, ERO1A, NFE2L2, MYOF, SDK1, COPA, POLR2A, CEP350, ATXN1, ARIH1, PRKN,
KDM4C, CCDC88A, ABL1, MCTP1, FBXO11, PDLIM5, ANKHD1, JMJD1C, PDGFA, CDK13, ZCCHC7, RAB1A, USP53, OGA, BMERB1, SEC31A, SLC38A2, STC1, TAF1D, ZNF638, DNER, OXSR1, HIVEP2, TGFBR1, ARHGEF10
